Gene list: Genes Changed In dSPNs Of zQ175DN Vs HdhQ20 PMID32681824
Species: Mus musculus
Database: Enrichr library HDSigDB Mouse 2021
Study: PMID:32681824
Set type: gene signatures collected for Huntington's disease research
Resource: https://www.hdinhd.org/

Genes (1067):
Abca1, Abcd2, Abcf1, Abcg2, Abhd14b, Abi1, Abi2, Abi3bp, Abl2, Ablim2, Acap2, Acap3, Acat2, Acsl6, Actn4, Acvr1c, Acyp2, Adcy5, Add1, Add2, Adgra3, Adora2a, Aebp2, Aff3, Agap2,
Agap3, Agfg2, Agl, Ago2, Ago4, Agtrap, Ahcyl1, Ahdc1, Ahi1, Ahnak, Aifm2, Ajm1, Ak7, Akain1, Akap5, Akap6, Akap9, Akr1a1, Akt2, Akt3, Alg2, Angptl2, Ankrd11, Ankrd13a, Ankrd17,
Ankrd33b, Ankrd35, Ankrd45, Anks1b, Anln, Ano3, Antkmt, Anxa5, Ap1ar, Ap1s1, Apmap, Apoe, Arel1, Arf3, Arhgap20, Arhgap32, Arhgap33, Arhgap42, Arhgef9, Arid3b, Arid5b, Ark2c, Arl15, Arl4c, Arpp19,
Arpp21, Arrb1, Asb16, Ash1l, Ass1, Atat1, Atf6, Atf7ip, Atg13, Atg7, Atl2, Atoh8, Atp1b1, Atp1b2, Atp2a2, Atp2b1, Atp2b2, Atp6ap1, Atp6v1f, Atraid, Atxn1, Auts2, B2m, Bag5, Bahcc1,
Baiap2, Banp, Bcap31, Bcl11b, Bcl2, Bcr, Bend3, Bex1, Bex3, Bid, Bnip2, Bphl, Braf, Brd4, Brinp3, Cacna2d3, Cacnb1, Cacnb2, Cacnb3, Cacng2, Cacng3, Cacng4, Calm1, Calm3, Caln1,
Camk1d, Camk2b, Camk2d, Camk2n1, Camk4, Camkk1, Camkk2, Camkv, Camsap1, Camta2, Cap1, Carm1, Casp7, Cast, Cbfa2t3, Cbx4, Cbx6, Ccdc122, Ccm2, Ccnd2, Ccng2, Ccnk, Ccnt2, Cd200, Cd4,
Cd81, Cdc42, Cdca7, Cdh18, Cdh4, Cdhr3, Cdk13, Cdk17, Cdk19, Cdk5r1, Cdk5r2, Cdk7, Cdkl5, Cdkn1a, Cebpa, Celf1, Celf3, Celf5, Cep104, Cep126, Cep128, Cers2, Chd4, Chl1, Chn1,
Chst1, Chtf8, Ciart, Cic, Cipc, Cirbp, Cit, Cited2, Ckb, Clasp2, Clec16a, Clspn, Clvs1, Cnr1, Cnst, Cobl, Coch, Commd3, Copa, Copg1, Coprs, Coro2a, Coro2b, Cox6b1, Cox7b,
Cplx2, Cpne2, Cpne9, Cracdl, Crebrf, Crip2, Crtc1, Cry1, Cry2, Cst3, Ctnna1, Ctnnd2, Cttnbp2, Ctxn1, Cx3cl1, Cxcl14, Cxxc4, Cxxc5, Cyfip2, Cyld, Dab1, Dab2ip, Dach1, Dagla, Dapk1,
Dazap2, Dbp, Dcaf17, Dcaf6, Dcaf7, Dclk1, Dcx, Ddc, Ddi2, Ddit4l, Ddn, Ddx17, Ddx3x, Ddx5, Ddx6, Degs1l, Dek, Dennd11, Dgkb, Dgkz, Dglucy, Dhrs1, Dhtkd1, Diras2, Dis3,
Dld, Dleu7, Dlg2, Dlg4, Dlgap2, Dlgap3, Dmtn, Dmxl2, Dnai4, Dnajb4, Dnajb5, Dnajc15, Dnajc2, Dnajc8, Dnm1l, Dnmt3a, Dock3, Dock4, Dock7, Dpp10, Dpp8, Dpy19l3, Dpy30, Dpysl3, Drap1,
Drd1, Drd2, Dsp, Dstn, Dusp1, Dusp14, Dusp18, Dusp3, Dusp6, Dusp7, Dusp8, Dym, Ece2, Echs1, Eci3, Efnb3, Egr1, Egr2, Egr3, Egr4, Ehmt2, Eif2ak2, Eif4a2, Eif5, Elmo1,
Eml1, Emx2os, Enah, Enc1, Endod1, Enkur, Entpd5, Epb41l1, Epyc, Erc2, Ercc6, Erf, Ergic3, Etfbkmt, Etfdh, Etnk1, Etv5, Etv6, Extl2, Eya1, Ezr, F3, Fabp7, Faf1, Fah,
Fahd2a, Faim2, Fam110b, Fam120a, Fam163b, Fam168a, Fam168b, Fam184b, Fam219a, Fam3c, Fam43a, Fam53b, Farsb, Fat1, Fbxl16, Fbxl3, Fbxo44, Fez2, Fgfr1op2, Fign, Fkbp14, Flywch1, Fmc1, Fmnl1, Fnbp4,
Foxg1, Foxk2, Foxo1, Foxo3, Foxp1, Fpgt, Frmd4b, Fscn1, Fus, G6pc3, Gabra1, Gabrg1, Gap43, Garem1, Gas5, Gas7, Gask1b, Gatad2b, Gcc2, Gcsh, Gdi1, Gemin7, Gfod1, Ggact, Git1,
Glrx, Gna11, Gnai2, Gnao1, Gnb5, Gng3, Gng4, Gng5, Gng7, Gpcpd1, Gpd1, Gpm6b, Gpr155, Gpr26, Gpr6, Gpr83, Gpr88, Gprasp1, Gprasp2, Gprin3, Gpt2, Gpx6, Gramd1b, Gripap1, Grm4,
Grm5, Grtp1, Gsg1l, Gsk3b, Gstm2, Gsto1, Gtf3c6, Gucy1a2, Gzf1, Hacd2, Hadh, Hdac1, Hdac11, Hdac5, Hdac9, Hecw2, Hes6, Hexb, Higd2a, Hint1, Hip1, Hipk1, Hipk4, Hivep2, Hlf,
Hmgn1, Hmgn3, Hmgn5, Hnrnpul2, Homer1, Hpca, Hpcal4, Hras, Hrh3, Hrk, Hsd17b11, Hsdl2, Hspa8, Htr1b, Htt, Id4, Ier5, Ier5l, Ifngr2, Ift22, Igsf10, Il17rc, Ildr2, Imp4, Impact,
Inf2, Inka2, Inpp4a, Inpp5j, Inppl1, Insyn2b, Ippk, Iqsec1, Iqsec2, Itga9, Itgav, Itpka, Itpr1, Ivns1abp, Jade2, Jak2, Jcad, Josd1, Jph4, Jup, Kalrn, Kazn, Kbtbd11, Kcnab1, Kcnb1,
Kcnip2, Kcnip3, Kcnk2, Kctd1, Kctd17, Kdm2a, Kdm3a, Kdm3b, Kdm4b, Kdm7a, Khsrp, Kif5b, Klf13, Klf9, Klhdc2, Klhl2, Klhl4, Kmt2a, Krt9, Lactb2, Lamp1, Laptm4a, Laptm4b, Ldlrad4, Lgals8,
Limch1, Lingo3, Lmo2, Lpcat4, Lpp, Lrrc10b, Lrrc9, Lrrn1, Lrrn3, Lrrtm1, Lsm14a, Lynx1, Lzts1, Lzts3, Mamld1, Maoa, Maob, Map1a, Map3k12, Map3k3, Map6d1, Mapk1, Mapk4, Mapk6, Mapk8ip1,
Marcks, Marcksl1, Mark2, Mast3, Mbd2, Mbd6, Mbnl1, Mbnl2, Mcf2l, Mctp1, Mdga2, Meaf6, Med15, Mef2d, Metap2, Mgst1, Mib1, Midn, Mif, Mink1, Mkrn1, Mlf2, Mllt1, Mmp11, Mn1,
Morf4l1, Morf4l2, Morn2, Mpp2, Mprip, Mras, Mro, Mrpl39, Mrpl48, Mrtfb, Msl1, Msrb2, Mtcl1, Mtf1, Mtpn, Mtus2, Mxd1, Mxi1, Myh14, Myl6b, Myo18a, Myo6, Myrip, Myt1l, N4bp2,
N4bp2l1, Naa50, Nacc1, Nagk, Napa, Narf, Nav1, Nav2, Nbdy, Nceh1, Nckap1, Ndfip2, Ndrg2, Ndrg4, Ndst3, Ndst4, Ndufa12, Ndufb3, Ndufb8, Ndufc1, Ndufc2, Nebl, Necab1, Nedd4l, Nedd8,
Nek7, Neto1, Neto2, Nf1, Nfe2l1, Ngef, Nhsl2, Nin, Ninj1, Nol4l, Nomo1, Nova1, Npas2, Nr1d1, Nr1d2, Nr3c1, Nr4a1, Nr4a3, Nrep, Nrgn, Nrip1, Nus1, Olig1, Omg, Onecut1,
Osbpl8, Otud4, P4ha1, Pacs1, Pacsin1, Pard3, Parp1, Parva, Pcbd2, Pcdh10, Pcdh11x, Pcdh19, Pcdh20, Pcdhb17, Pcdhgc3, Pcp4, Pcsk1n, Pde10a, Pde1b, Pde4a, Pde4dip, Pde7b, Pdia3, Pdp1, Pdpk1,
Pdxk, Pdzd2, Peg10, Peg3, Peli1, Peli2, Penk, Per1, Per2, Per3, Pfkfb3, Pfn1, Pgbd5, Phactr1, Phyh, Phyhip, Pias1, Picalm, Pik3c2b, Pim1, Pip5k1c, Pitpnc1, Pitpnm2, Plaat3, Plcb1,
Plcb3, Plekha5, Plekhb1, Plekhg2, Plekhm1, Plk2, Plk5, Pmepa1, Pmm2, Pnrc1, Poglut3, Polr2a, Polr2b, Pou3f1, Pou3f3, Pou4f1, Ppm1f, Ppp1ca, Ppp1cb, Ppp1r12c, Ppp1r16b, Ppp1r1a, Ppp1r1b, Ppp1r37, Ppp1r9b,
Ppp2r2a, Ppp2r2c, Ppp2r5a, Ppp2r5d, Ppp3ca, Ppp3cb, Ppp3r1, Ppp4r4, Ppp6r1, Pptc7, Praf2, Prdx1, Prdx2, Prdx4, Prex2, Prima1, Prkca, Prkcb, Prkce, Prkci, Prkcz, Prkra, Prnp, Prpf19, Prpsap1,
Prr13, Prr14l, Prrc2a, Prrt2, Prune2, Prxl2a, Psat1, Psd, Psd3, Psmc6, Psme1, Psme2, Ptcd1, Ptk2b, Ptms, Ptp4a2, Ptpn11, Ptpn5, Ptpn7, Ptprz1, Pura, Pwwp2b, Pygb, Pyurf, R3hdm1,
Rab15, Rab5b, Rab6b, Rabac1, Ralgapa1, Ralgps2, Rap1gap, Rap2a, Rapgef2, Rapgef4, Rapgefl1, Rarb, Rasd2, Rasgef1a, Rasgrp1, Rasl11b, Rassf3, Rbfox1, Rbfox3, Rbm11, Rbm28, Rbm34, Rbm39, Rcan2, Rcn2,
Rdx, Reep5, Rest, Rflnb, Rgs10, Rgs12, Rgs14, Rgs19, Rgs20, Rgs4, Rgs7bp, Rgs9, Rhobtb2, Rhot2, Ric8b, Rida, Rilpl1, Rin1, Ripor1, Rmnd5a, Rmnd5b, Rmrp, Rnf111, Rnf144a, Rnf169,
Rnf40, Rnf44, Rnf6, Romo1, Rpl39, Rprd1a, Rprm, Rps6ka2, Rps6ka4, Rps6ka5, Rragd, Rubcn, Rufy3, Rundc1, Runx1t1, Ryr1, S100a10, S100b, S100pbp, Samd14, Sat2, Sbk1, Sbno1, Scaper, Scarb2,
Sccpdh, Scg3, Scg5, Scn2b, Scn4b, Scrn1, Sdha, Sdhaf4, Sec14l1, Sec16a, Selenom, Sema7a, Septin11, Septin3, Septin5, Serinc1, Sertad2, Sesn3, Setd2, Sf3b6, Sfmbt2, Sfxn3, Sgk3, Sh2d5, Sh3bgrl,
Sh3bgrl2, Sh3bgrl3, Sh3rf2, Shank3, Shisa2, Sik1, Sik2, Sik3, Sin3a, Sipa1l1, Sipa1l3, Skap2, Ski, Slc16a14, Slc18b1, Slc1a3, Slc25a23, Slc25a25, Slc25a38, Slc35b1, Slc41a1, Slc4a4, Slc6a1, Slc6a8, Slc8a2,
Slmap, Smad3, Smad4, Smap2, Smarcc2, Smarcd1, Smarcd3, Smc4, Smg7, Smim26, Smpd4, Smpdl3a, Smurf1, Snapin, Snrnp70, Snrpn, Sntb2, Socs7, Sod2, Sorbs1, Sort1, Sox11, Spaca6, Spata13, Spata2l,
Spcs1, Spen, Spred1, Spred2, Spry2, Sptbn2, Srebf2, Srek1, Srf, Srgap3, Srm, Srp14, Srp9, Srpk1, Srrm2, Srsf5, Ssbp4, St8sia3, Stat1, Stc1, Stmn2, Stox2, Strn, Stx1b, Syndig1l,
Syne1, Syngap1, Synpo, Synpo2, Syp, Syt2, Sytl2, Sytl5, Tacc1, Tagln3, Tanc1, Taok1, Taok2, Tatdn1, Tbc1d20, Tbc1d30, Tbc1d8, Tbca, Tbcb, Tceal3, Tceal5, Tceal9, Tcerg1, Tcf7, Tcp11l1,
Tdrp, Tead1, Tef, Tesc, Thoc7, Thrap3, Thsd7a, Tiam2, Timp2, Tjp1, Tle1, Tlk1, Tlnrd1, Tmem114, Tmem147, Tmem183a, Tmem196, Tmem229a, Tmem238, Tmem245, Tmem263, Tmem278, Tmem43, Tmem59, Tmem64,
Tmod1, Tmod2, Tmsb4x, Tmx4, Tnik, Tnnt2, Tns1, Tns2, Tom1l2, Tonsl, Tpm1, Tpm2, Tppp, Trak1, Tram1, Trappc1, Trerf1, Trim11, Trim37, Trim9, Trmt2b, Tsc1, Tsen15, Tshr, Tspan31,
Tspan6, Tspoap1, Ttc3, Ttl, Ttll11, Ttyh3, Tuba4a, Tubb2a, Uaca, Ubald1, Ubb, Ube2d3, Ube2g2, Ubl3, Ubn2, Ubqln4, Ubtf, Ubxn2b, Upf2, Usf2, Usp31, Usp54, Vamp2, Vdac3, Vps26b,
Vrk1, Vti1b, Vwa7, Wipf1, Wipf2, Wipf3, Wls, Wnt8b, Wt1, Wwc1, Wwtr1, Xrcc5, Ybx3, Yeats4, Ypel2, Ywhaq, Zbtb10, Zbtb11, Zbtb17, Zbtb18, Zbtb46, Zbtb7a, Zc3h12b, Zc3h12c, Zc3hav1,
Zcchc7, Zdhhc2, Zeb1, Zfas1, Zfhx2, Zfyve28, Zhx3, Zmat3, Zmat4, Zmiz1, Zmiz2, Zmynd8, Zswim4, Zswim5, Zswim6, Zwint, Zyx
